Set: Core Members Ring1 Rnf2 GSE137030 1
Species: Mus musculus
Database: Enrichr library RNAseq Automatic GEO Signatures Mouse
Study: GSE137030
Set type: genes differentially expressed between conditions of a GEO RNA-seq study

Up-regulated or higher (250):
Tpbgl, Gjb2, Ptprz1, Tbl1x, Trpc4, Creg2, Rcn1, Ndrg1, Brinp2, Cmip, Cnksr2, Cblb, Epas1, Hlf, Tle3, Clic6, Irx2, Fezf2, Rbms1, Nrp2, Syce1, Timp2, Frk, Enpp1, Decr1, M1ap,
Begain, Ago1, Tenm3, Klf14, Tcaf1, Runx2, Dkk3, Sema3a, Setd7, Wnt7b, Sall1, Snx24, Mfap3l, Sohlh2, Casd1, Prrx1, Pbx1, Tead1, Cracdl, Pax6, Galnt7, Sox6, Fam13a, Etv6, Hoxc13,
Fam78b, Synpo2, Gpr50, Zdbf2, Igf2, Dgkk, Chrnb3, Mmp11, Rnf144a, Rap2c, Ckap4, Gm45194, Hoxd8, App, Ezr, Dmrt2, Plekha7, Mid1, Glrx2, Msi2, Adad1, Kcng1, Ephb1, Far2, Tpst1,
Klf3, Btn1a1, Xylt1, BB287469, Nrep, Rhob, Bbx, Lgi2, Trim29, Cxxc5, Tlcd4, Xkr8, Meioc, Zc3hav1l, Slc4a4, Cdk5r2, Mael, Rgs16, Tunar, Nhlrc3, Prps2, Hmgn3, Ddah1, Pdlim3, Clstn2,
B3galt1, Zic5, Psat1, Tfap2a, Crabp1, Sox30, Lonrf2, Cd47, Rbm46, Cd81, Gjc1, Zfp711, Nptxr, Pcdh19, D430041D05Rik, Pramel1, Hoxd1, Alcam, Cacna2d2, Slc16a6, Cdkn1c, Adamtsl3, Slc6a5, Ajap1, Flt1,
Pxylp1, Dusp4, Rnf157, Irx1, Gm2a, Mt1, Pcp4l1, Bahcc1, Ppp1r3b, Epha7, Morc4, Gca, Gabrq, Zfp354c, Gpd2, Hbegf, Vangl2, Sall3, Irs1, Syn2, Camk1g, Chst15, Enpp2, Ltbp1, Flrt3,
Arx, Kirrel1, Arhgef5, Adam19, Gabarapl1, Rab6b, Aloxe3, Gria1, Pthlh, Ankmy2, Plod2, Abca1, Phldb2, Chrna7, Fxyd6, Kmt2a, Etv5, Mideas, Kbtbd11, Ripor1, Fshr, Gnao1, Camkv, Pax9, Bend4,
Sgk3, Nkd2, Slc22a15, Nefl, Neurl1b, Hoxd9, Prkcg, Zbtb38, Kcnd3, Zfp462, Gprin3, Rab3c, Tpbg, Zfp185, Fn1, Hs3st3b1, Bcor, Duox2, Ebf3, Dusp9, Klf4, Bmp2, Zkscan2, Slit2, Nfatc1,
Krt79, Ephb2, Jcad, Cyp51, Nr4a2, Krt73, Ttc21b, Fgf16, Shox2, Stc2, Hoxd13, Unc79, Zfp362, Sorcs1, Lrrc8c, Greb1l, Pakap, Sez6, Six1, Parvb, Dpysl5, Ptgs2, Elovl4, Plac1, Slc29a3,
Adgrl3, Apcdd1, Enc1, Bcl2l11, Ano5, Sycp3, Fam110a, Kif26b, Otx1, Cttnbp2, Kcnk5, Prrg3, Ddit4l, Lats2, Epcam, Sh3pxd2b, Gadl1, Ascl1, Gabbr2, Gdf11, Adcy2, Tlnrd1, Eomes, Vldlr

Down-regulated or lower (250):
1700030K09Rik, AA415398, AA619741, Aass, Abcf3, Abhd2, AC124606.2, Adm2, Ak4, Ampd3, Arel1, Asgr2, Atf4, Atg4b, Atxn1l, B4galt2, B4galt4, BC004004, Bmp15, Bud13, C87436, C87977, CAAA01202134.1, Cage1, Capns1,
Carhsp1, Carmil1, Ccdc62, Ccp110, Cct5, Cd151, Cd300lf, Cdo1, Cdpf1, Ceacam2, Celf3, Cenatac, Cenpm, Cldn15, Cnga4, Cnn1, Cnpy1, Col6a5, Copz1, Cpa1, Cphx1, Cpne9, Creb3l4, Ctbp2, Cyb5a,
Cyp2f2, Dcakd, Dclk2, Dnah5, Dnajc5g, Ehf, Elapor2, Elf2, Eno1b, Epn1, Eps8l3, Fam241a, Fanci, Farsb, Fbxl2, Fbxw13, Fbxw16, Fbxw19, Fbxw21, Fdft1, Fgf8, Fgfbp1, Gipc2, Gk, Gm12633,
Gm13414, Gm14094, Gm14434, Gm16443, Gm18757, Gm21411, GM28046, Gm29797, Gm336, Gm4567, Gm6123, Gm6176, Gm6578, Gm8420, Gm8486, Gm8668, Gm9791, Golm1, Grm2, Gtsf1, Hacd2, Higd2a, Hvcn1, Ifitm6, Ighg2b,
Iglc2, Igsf23, Itgb4, Jag1, Kansl1, Kbtbd7, Kcnip2, Kif1b, Kif24, Kif9, Kifc5c-ps, Kit, Klf17, Klhdc1, Kmt2e, Kntc1, Lamp1, Ldhd, Lhb, Lmln, Lrig1, Lrrc36, Magea10, Mcur1, Med4,
Mknk1, Mos, Mtor, Mxd1, Mybl2, Myoc, Myocos, Ncstn, Nedd4l, Nelfa, Nfe2l1, Ninj2, Nipsnap1, Nlrp14, Nlrp4a, Nlrp4e, Nlrp4g, Nlrp9b, Npc1, Nr2e1, Nrn1l, Nsun4, Obox7, Odad1, Oog2,
Oosp1, Otub2, P4hb, Pacsin1, Paip2b, Patj, Patl1, Pax2, Pcbd1, Pcnt, Pdia4, Pecr, Pfkm, Pigo, Pkm, Plxna4, Pofut2, Pole, Polr3b, Polrmt, Ppfibp2, Ppt2, Pramel15, Pramel26, Prkab1,
Prr5l, Psen1, Ptgis, Ptpn21, Ptprf, Pxt1, Rab3il1, Rab8a, Ralbp1, Rbpms2, Rdx, Reep2, Rhpn2, Rictor, Rmp24, Rnf141, Rnf2, Rnf5, Rpl15-ps6, Rps4l, Rubcn, S1pr3, Scarb1, Slc26a9, Slc66a2,
Slc7a9, Slc9b1, Smagp, Smox, Smug1, Snrpa, Snrpn, Spag1, Spam1, Spry1, Sptan1, St3gal5, STRA13, Styk1, Szrd1, Taok2, Taok3, Tbx4, Tcf25, Tgfb2, Thy1, Timm17a, Tmbim1, Tmem116, Tmem209,
Tmem242, Tmem255b, Tnpo2, Tor3a, Trcg1, Trp53bp1, Trpv3, Tsc1, Tubgcp2, Tulp3, Ubb, Usp29, Vmn1r139, Vps72, Vwa3a, Wasf2, Wdr20, Wfdc3, Ybx2, Yju2b, Zcchc7, Zcchc8, Zfp69, Zfp997, Zfp998
